Organism: Homo sapiens
Source: Enrichr library Proteomics Drug Atlas 2023
Set type: proteins whose abundance changes after treatment with a compound
Resource: https://www.nature.com/articles/s41587-022-01539-0

Up-regulated or higher (148):
- ABCB6 (ATP binding cassette subfamily B member 6 (LAN blood group))
- ABTB1 (ankyrin repeat and BTB domain containing 1)
- ADGRF1 (adhesion G protein-coupled receptor F1)
- ADM (adrenomedullin)
- AIFM2 (AIF family member 2, ferroptosis suppressor)
- ALAS1 (5'-aminolevulinate synthase 1)
- ALDH1A2 (aldehyde dehydrogenase 1 family member A2)
- ALDH1A3 (aldehyde dehydrogenase 1 family member A3)
- AMDHD1 (amidohydrolase domain containing 1)
- AMZ2 (archaelysin family metallopeptidase 2)
- ANKRD22 (ankyrin repeat domain 22)
- APOL2 (apolipoprotein L2)
- ARL6IP6 (ARF like GTPase 6 interacting protein 6)
- ASB7 (ankyrin repeat and SOCS box containing 7)
- ATE1 (arginyltransferase 1)
- B4GALNT1 (beta-1,4-N-acetyl-galactosaminyltransferase 1)
- BAHCC1 (BAH domain and coiled-coil containing 1)
- CA8 (carbonic anhydrase 8 (inactive))
- CAPN6 (calpain 6)
- CASP4 (caspase 4)
- CASZ1 (castor zinc finger 1)
- CBR1 (carbonyl reductase 1)
- CCDC14 (coiled-coil domain containing 14)
- CCDC82 (coiled-coil domain containing 82)
- CDK6 (cyclin dependent kinase 6)
- CDKN1A (cyclin dependent kinase inhibitor 1A)
- CLU (clusterin)
- CRADD (CARD and death domain containing adaptor protein)
- CYBRD1 (cytochrome b reductase 1)
- CYP4F11 (cytochrome P450 family 4 subfamily F member 11)
- DAB2 (DAB adaptor protein 2)
- DDR1 (discoidin domain receptor tyrosine kinase 1)
- DERPC (DERPC proline and glycine rich nuclear protein)
- DHDDS (dehydrodolichyl diphosphate synthase subunit)
- DHRS3 (dehydrogenase/reductase 3)
- DOLPP1 (dolichyldiphosphatase 1)
- DST (dystonin)
- E2F2 (E2F transcription factor 2)
- ENTPD2 (ectonucleoside triphosphate diphosphohydrolase 2)
- ERLEC1 (endoplasmic reticulum lectin 1)
- ERRFI1 (ERBB receptor feedback inhibitor 1)
- F5 (coagulation factor V)
- FAH (fumarylacetoacetate hydrolase)
- FBXW8 (F-box and WD repeat domain containing 8)
- FITM2 (fat storage inducing transmembrane protein 2)
- FKTN (fukutin)
- FOSB (FosB proto-oncogene, AP-1 transcription factor subunit)
- FOSL1 (FOS like 1, AP-1 transcription factor subunit)
- FRRS1 (ferric chelate reductase 1)
- GCLC (glutamate-cysteine ligase catalytic subunit)
- GCLM (glutamate-cysteine ligase modifier subunit)
- GDA (guanine deaminase)
- GDF15 (growth differentiation factor 15)
- GPANK1 (G-patch domain and ankyrin repeats 1)
- GPAT3 (glycerol-3-phosphate acyltransferase 3)
- GPN3 (GPN-loop GTPase 3)
- HECW1 (HECT, C2 and WW domain containing E3 ubiquitin protein ligase 1)
- HLA-E (major histocompatibility complex, class I, E)
- HMOX1 (heme oxygenase 1)
- HRH1 (histamine receptor H1)
- HSPA8 (heat shock protein family A (Hsp70) member 8)
- IFRD1 (interferon related developmental regulator 1)
- IP6K2 (inositol hexakisphosphate kinase 2)
- IQCE (IQ motif containing E)
- JAGN1 (jagunal vesicle mediated transporter 1)
- JARID2 (jumonji and AT-rich interaction domain containing 2)
- JUN (Jun proto-oncogene, AP-1 transcription factor subunit)
- KBTBD8 (kelch repeat and BTB domain containing 8)
- KIAA0513 (KIAA0513)
- KIAA1217 (KIAA1217)
- KIFC3 (kinesin family member C3)
- LMLN (leishmanolysin like peptidase)
- LRP1 (LDL receptor related protein 1)
- LRP10 (LDL receptor related protein 10)
- MAP2 (microtubule associated protein 2)
- MAPRE3 (microtubule associated protein RP/EB family member 3)
- MBOAT2 (membrane bound glycerophospholipid O-acyltransferase 2)
- MED12L (mediator complex subunit 12L)
- MORC4 (MORC family CW-type zinc finger 4)
- MYO9A (myosin IXA)
- MZT2B (mitotic spindle organizing protein 2B)
- NAV3 (neuron navigator 3)
- NFE2L2 (NFE2 like bZIP transcription factor 2)
- NFKBIE (NFKB inhibitor epsilon)
- NIBAN1 (niban apoptosis regulator 1)
- NMRK1 (nicotinamide riboside kinase 1)
- OSBP2 (oxysterol binding protein 2)
- OTUB2 (OTU deubiquitinase, ubiquitin aldehyde binding 2)
- PCDH1 (protocadherin 1)
- PCNX1 (pecanex 1)
- PDE5A (phosphodiesterase 5A)
- PIP4P2 (phosphatidylinositol-4,5-bisphosphate 4-phosphatase 2)
- PRAG1 (PEAK1 related, kinase-activating pseudokinase 1)
- PRAME (PRAME nuclear receptor transcriptional regulator)
- PRKCG (protein kinase C gamma)
- RAD51 (RAD51 recombinase)
- RAD54L (RAD54 like)
- RAET1G (retinoic acid early transcript 1G)
- RALGAPA1 (Ral GTPase activating protein catalytic subunit alpha 1)
- RAP1B (RAP1B, member of RAS oncogene family)
- RBX1 (ring-box 1)
- RHBDD1 (rhomboid domain containing 1)
- RILPL2 (Rab interacting lysosomal protein like 2)
- RIPK4 (receptor interacting serine/threonine kinase 4)
- RPS6KC1 (ribosomal protein S6 kinase C1)
- SAMTOR (S-adenosylmethionine sensor upstream of mTORC1)
- SAYSD1 (SAYSVFN motif domain containing 1)
- SELENOK (selenoprotein K)
- SESN2 (sestrin 2)
- SEZ6L2 (seizure related 6 homolog like 2)
- SLC25A39 (solute carrier family 25 member 39)
- SLC67A1 (solute carrier family 67 member 1)
- SLC6A9 (solute carrier family 6 member 9)
- SLC7A11 (solute carrier family 7 member 11)
- SLFN5 (schlafen family member 5)
- SMAD3 (SMAD family member 3)
- SNX15 (sorting nexin 15)
- SP2 (Sp2 transcription factor)
- SPATA2 (spermatogenesis associated 2)
- SRXN1 (sulfiredoxin 1)
- STC2 (stanniocalcin 2)
- TAPT1 (transmembrane anterior posterior transformation 1)
- TBC1D9 (TBC1 domain family member 9)
- TBX3 (T-box transcription factor 3)
- THAP1 (THAP domain containing 1)
- TMEM184C (transmembrane protein 184C)
- TNFRSF10D (TNF receptor superfamily member 10d)
- TRIM16 (tripartite motif containing 16)
- TRIM62 (tripartite motif containing 62)
- TRIM68 (tripartite motif containing 68)
- TRIML2 (tripartite motif family like 2)
- TTC31 (tetratricopeptide repeat domain 31)
- TXNRD1 (thioredoxin reductase 1)
- TYSND1 (trypsin like peroxisomal matrix peptidase 1)
- UBOX5 (U-box domain containing 5)
- UNC93B1 (unc-93B1 regulator of TLR signaling)
- UPP1 (uridine phosphorylase 1)
- VDR (vitamin D receptor)
- WASHC3 (WASH complex subunit 3)
- WDR45 (WD repeat domain 45)
- WSB2 (WD repeat and SOCS box containing 2)
- YPEL5 (yippee like 5)
- ZBED2 (zinc finger BED-type containing 2)
- ZBTB44 (zinc finger and BTB domain containing 44)
- ZBTB6 (zinc finger and BTB domain containing 6)
- ZFP36L1 (ZFP36 like 1 zinc finger CCCH-type)
- ZNF250 (zinc finger protein 250)
- ZNF268 (zinc finger protein 268)

Down-regulated or lower (147):
B2M, ZNF408, TXNDC11, ENC1, MRPS14, ELOF1, ZBED5, SGPP1, HACE1, SOX4, HCCS, ZNF496, DCAF6, TIMCC, H1-2, R3HDM4, TEAD1, POTEI, PTMS, DEPDC1, ARNT, ZBTB43, GANAB, MTERF1, MYT1,
RWDD1, GMNN, TTC21B, FBXW7, IFFO2, GLI2, ZCRB1, CDK18, DEPDC1B, TLE1, ATP23, PSRC1, EIF2S1, CRIM1, TMEM248, COA7, PCSK9, CNTRL, SURF2, GATC, TMEM9B, CALM2, ALDOA, SMAD9, FBRSL1,
HSPBAP1, ABHD2, RPLP1, ODC1, CSNK1G3, ONECUT2, ZNF407, OASL, SP100, NR1D1, ACTBL2, GATA6, UVRAG, H1-5, ARPIN, SCO2, SYAP1, H1-0, CENPB, TRMO, SYDE1, PDRG1, S100A2, SVIP, COA4,
PTMA, TNS4, RNF141, FURIN, TTLL4, RPS29, PPTC7, TRIAP1, RMND5B, GAB1, TEP1, DIXDC1, UBE2E2, GABARAPL2, ZMYND19, ZFYVE21, FAU, ENDOG, IMMP2L, VMA12, TPM2, DNAJC30, HIVEP1, SUMO3, WDR13,
ZFP36L2, CDC20, ACP6, TIMP3, B4GALT2, MACC1, EGFL7, PLEKHA7, ABHD17C, HIVEP2, SLC16A10, PAFAH1B2, TRIR, PET117, GTSF1, BTF3, TRERF1, CDC25A, TTLL5, ZKSCAN2, ZNF518A, STX1A, DIP2C, AHR, POLR1D,
TOMM20, VSNL1, SMN1, R3HCC1L, OCIAD1, CEP295, CDC34, ELOC, CRTC3, PIN1, ALG13, NLGN2, UBE2R2, ATAT1, PIP, TP53I11, MTSS2, LAMA5, RPP21, TSPAN5, GGPS1, FCSK

Gene list: 1,4-DHNA
